Gene list: CPC005 A549 24H-megestrol acetate-10.0
Species: Homo sapiens
Database: Enrichr library LINCS L1000 Chem Pert
Set type: genes differentially expressed after treatment with a drug or compound
Resource: https://clue.io/

Up-regulated or higher (48):
- AAK1 (AP2 associated kinase 1)
- ABI2 (abl interactor 2)
- ADH5 (alcohol dehydrogenase 5 (class III), chi polypeptide)
- ADRA1A (adrenoceptor alpha 1A)
- ANXA11 (annexin A11)
- APOBEC3A (apolipoprotein B mRNA editing enzyme catalytic subunit 3A)
- APOBEC3B (apolipoprotein B mRNA editing enzyme catalytic subunit 3B)
- ARFIP1 (ARF interacting protein 1)
- ARID5B (AT-rich interaction domain 5B)
- ARSD (arylsulfatase D)
- ATP6V0A1 (ATPase H+ transporting V0 subunit a1)
- ATRAID (all-trans retinoic acid induced differentiation factor)
- ATXN10 (ataxin 10)
- BMAL1 (basic helix-loop-helix ARNT like 1)
- BTBD2 (BTB domain containing 2)
- CAPN10 (calpain 10)
- CCDC144A (coiled-coil domain containing 144A)
- CD58 (CD58 molecule)
- CEBPZ (CCAAT enhancer binding protein zeta)
- CEP76 (centrosomal protein 76)
- COPS7B (COP9 signalosome subunit 7B)
- COPS8 (COP9 signalosome subunit 8)
- CSF2RA (colony stimulating factor 2 receptor subunit alpha)
- CYP1A2 (cytochrome P450 family 1 subfamily A member 2)
- CYTH1 (cytohesin 1)
- DBR1 (debranching RNA lariats 1)
- FRZB (frizzled related protein)
- GAPVD1 (GTPase activating protein and VPS9 domains 1)
- HNRNPH2 (heterogeneous nuclear ribonucleoprotein H2)
- IDH2 (isocitrate dehydrogenase (NADP(+)) 2)
- IL16 (interleukin 16)
- IPPK (inositol-pentakisphosphate 2-kinase)
- KCNK15 (potassium two pore domain channel subfamily K member 15)
- LAP3 (leucine aminopeptidase 3)
- MPP3 (MAGUK p55 scaffold protein 3)
- MPZL1 (myelin protein zero like 1)
- NR0B1 (nuclear receptor subfamily 0 group B member 1)
- NR0B2 (nuclear receptor subfamily 0 group B member 2)
- NRXN3 (neurexin 3)
- PLS1 (plastin 1)
- PPFIBP1 (PPFIB scaffold protein 1)
- PROM1 (prominin 1)
- PTPRF (protein tyrosine phosphatase receptor type F)
- REEP4 (receptor accessory protein 4)
- SOX11 (SRY-box transcription factor 11)
- TRIM13 (tripartite motif containing 13)
- WNT7A (Wnt family member 7A)
- WSB2 (WD repeat and SOCS box containing 2)

Down-regulated or lower (52):
GABRA4 ABCA6 CDKN2D ZNF83 TCOF1 ADGRB1 AKT1 EIF1AX AAK1 CTRB2 CD47 CDH17 ARHGAP35 CTTN CLDN7 GFAP EIF4B CD7 KIF14 CDKN2A ZSCAN18 NPR2 CCNF XBP1 ZNF821
AGPAT4 ADK HLA-DRA ACSBG1 ZSCAN2 ARHGAP25 PPP2R5D CPNE6 PROS1 CHST3 ABCA5 BAHD1 ATP2A3 SH3BP5 ATXN7L1 MELK ASMT CA5BP1 NOS3 EHD1 BHLHE40 BTG3 CASP10 DNTTIP2 DEXI
GOLGA2 C6orf62
